# CRCGN015_HEPG2_48H:E20

Organism: Homo sapiens
Source: Harmonizome dataset Carcinogenome Chemical Perturbation Carcinogenicity Signatures
Set type: small molecule perturbation
Association: gene-small molecule perturbation associations by differential expression of gene following small molecule perturbation
Measurement: gene expression by L1000 assay

n,n??=-diacetylbenzidine 34.09 um perturbation at 48 h in HEPG2 (Carcinogenome)

Increased expression (1):
- IL4R (interleukin 4 receptor)

Decreased expression (7):
- ADI1 (acireductone dioxygenase 1)
- TM9SF3 (transmembrane 9 superfamily member 3)
- MRPS16 (mitochondrial ribosomal protein S16)
- CXADR (CXADR cell adhesion molecule)
- PSMD10 (proteasome 26S subunit, non-ATPase 10)
- MAFF (MAF bZIP transcription factor F)
- MCUR1 (mitochondrial calcium uniporter regulator 1)
